Oxymetholone-1170 mg/kg in CMC-Rat-Liver-5d
Rattus norvegicus, Enrichr library DrugMatrix

Set type: genes differentially expressed in rat or human cells and tissues after a compound
Resource: https://ntp.niehs.nih.gov/drugmatrix/

Up-regulated or higher (296):
Psmb3, Cyp3a18, Stt3b, Retsat, Glyatl2, Tmed7, C13h1orf115, Ltap1, Nr1h3, Cdo1, Emc2, Churc1, Klkb1, Nedd8, Cyp2e1, Akr1a1, Cib1, Abcb6, Bnip3l, Lamtor2, Tfam, Amacr, Ugdh, Nme2, Enpp2,
Mrpl14, Pgap2, Mgmt, Psmd12, Aif1, RGD1309362, Etf1, Clec4f, Mgat1, Ugp2, Gclm, Tspan12, Gemin6, Tpd52l2, Serpina10, Gucy1b2, Cog2, Psmc2, Hprt1, Sult2a1, Rab29, Acads, Washc3, Nit2, Slc38a3,
Ctsh, Asgr2, Atp6v1c1, Uxt, Dhrs1, Rpl6, Ubl3, Ahcy, Sult1e1, Tmem223, Ndufb8, C5h1orf50, Rps15, Ndufa5, Uso1, Klf15, Emc3, Aifm1, Mtarc2, Acox2, Cox7a2l, Tmem176a, Hacl1, Rbks, Bri3,
Usp3, Yipf1, Lmbrd1, Acaa2, Dpys, Ccl6, Crym, Zfand6, Gamt, Actl6a, Cd74, Nipsnap3a, Rpl39, Gstp1, Acadvl, C1qa, Sdc2, Tmem205, Cyp2c22, Osgin1, Tmem256, LOC100125365, Macrod1, Clu, Dnajc3,
Acsm2, Abcc2, Stmp1, Arl6ip5, Stat2, Hmga2, Smad5, Rnase4, Rps10, Psma5, Gstt3, Tgm2, Cyp7a1, Spp2, Cnn3, Ankrd46, Acsl4, Zdhhc16, Txn1, Eef2, Jtb, Lamp1, Usp18, Rab11a, Tbca,
Sds, Naxe, Rpl12, Psmb7, Kat2b, Urod, Mrps7, Cdipt, Nsa2, Ccdc80, Slc10a1, Akr7a3, Pold4, Psma4, Sod2, Prkd3, Rnf128, Haao, Ube2l6, Naxd, Pitpnb, Cideb, Ttc1, Map2k5, Eif2s2,
Polr2i, Tyrobp, Cops4, Cyp3a23-3a1, Cenatac, Hao2, Rbis, Furin, Mrpl32, Cyp2c6, Cmc1, Tcp1, Decr1, Numb, Xylb, UGT1A6, Csde1, Slc22a1, Eif2s1, Orm1, Grpel1, Slc37a4, Prdx4, Ninj1, Trappc6a,
Usp5, Ftcd, Psme2, Irf7, C9, Mrpl17, Mrps33, Slc40a1, Ube2r2, Pccb, Acaa1b, Slc22a18, Gsta2, Baat, Cyb5a, Derl1, Rnls, Inmt, Tst, Rps17, Mrpl9, Maob, Fcgrt, Nae1, Pbld1,
Psmd5, Abcb11, Oaf, Pfdn5, Cpt1a, Ugt2b15, Alad, Pmpca, Tbce, Klf9, Camk1, Prph, Selenow, Grhpr, Txndc15, Clns1a, Use1, Hspb8, Pabir1, Tmem126a, Ctss, Serpina3m, Swi5, Gpat4, Nudt16l1,
Cd63, Dnaja2, Exosc5, Tmem41a, Lrp1, Bsg, St3gal6, Hspa8, Ldhd, Mtarc1, Prodh2, Iah1, Fmc1, Dram2, Cldn3, Dohh, Jade1, Rpl10a, Ybx3, Cnppd1, Ephx1, Azgp1, Rpsa, Hsd3b7, Sec11a,
Mgst1, Stard10, Adh4, Fth1, RT1-Da, Marf1, Oas1k, Lrrc42, Yrdc, Asgr1, Psme1, Sft2d2, Pfdn1, Abhd14b, Apoc1, Selenof, C1qc, Cyp2f4, Psmc4, Tmem53, Pon1, Serpina11, Selenoh, Slco2b1, Hsd17b2,
Stx5, Erlin1, Rps11, Mat1a, Selenbp1, Eif5, Clic2, Mrpl52, Nr0b2, Cul3, Cyp2a2, Alas2, Abtb1, Rps6, Plcg1, Tpsb2, Cyp3a9, Tmem134, Fmo1, LOC100910973, RGD1564906

Down-regulated or lower (304):
Aadat Acadl Acadm Acly Acox1 Acsl1 Acss2 Acta2 Acy1 Adh1c Adtrp Agpat2 Akr1c14 Alb Aldh3a2 Aldh6a1 Amfr Ankrd13c Anp32a Apoa1 Apoa2 Apoa5 Apoe Arf4 Arhgef19
Tat Atf3 Atp5f1a Atp5f1c Atp5mc1 Atp5mc3 Atp5mf Atp5pb Atp5po Avpr1a Banf1 Bkgd Bmal1 Btg2 C4bpa C4bpb Ca3 Canx Capn15 Ccdc167 Ccdc47 Cdh17 Cdkn1a Ces1c Cfap20
Chka Chpt1 Cisd1 Clpx Col4a1 Comt Cox5a Cox7b Cpb2 Crat Creld2 Crot Csrp1 Cth Ctsc Cycs Cyp1a2 Cyp2c11 Cyp51 Dapk1 Dcxr Dgat2 Dhtkd1 Dmgdh Uox
Dstn Dusp11 Dynll2 Ebp Echdc1 Ehhadh Eif4a1 Enc1 Ephx2 Etfb Ets2 F10 Fabp1 Fabp7 Fads1 Fads2 Fasn Fdft1 Fetub Fgb G0s2 Gabarap Gadd45a Gbe1 Gc
Gck Gckr Gda Ghdc Glod5 Gls2 Gnmt Gsap Gsta3 H1f0 Hadhb Hal Hhex Hibadh Hmgn1 Hp Hrg Hsbp1 Hsd17b6 Hspa5 Hspe1 Ibsp Icam1 Id2 Ier2
Ifrd1 Immt Inhbe Insig2 Itih3 Jun Klf6 Pnp Kynu Ldha Ldhal1 Lgalsl Lhpp Lipc Lman1 LOC120102456 LOC685548 Ltbp4 Mal2 Manf Mbl1 Mgat4b Mif Mpst Mrfap1
Mrpl15 Mrpl27 Mrps12 Mrps28 Mrps35 Msmo1 Msrb1 Mtch2 Mvd Myadm Myh9 Napa Ndufa3 Ndufb10 Ndufb7 Ndufs2 Ndufs6 Ndufs7 Nfe2l2 Nlgn2 Nme1 Nnt Nop10 Notch2 Npc2
Nptxr Nr1h4 Nrep Nsdhl Nudt4 Nupr1 Ola1 Os9 Osbpl9 Otc P2ry2 P4hb Pacc1 Pah Parp16 Pcbp1 Pck1 Pdia3 Pdk4 Pecr Pemt Perp Pgam1 Pgk1 Pgrmc2
Phb2 Phlda3 Pigr Pkdcc Pklr Plaa Plg Pmvk Pnrc1 Polg2 Pon2 Popdc2 Ppdpf Ppp1r3c Prodh1 Psmg1 Pts Pttg1ip Pxmp2 Rab38 Rab5if Ran Rarres2 RGD1561181 RGD1565157
RGD1565889 Rida Rnf8 Rpl23 Rpl29 Rpl32 Rps3a Rps8 Rrbp1 Sc5d Scn4a Scp2 Sdcbp Sdhd Sec11c Sec23b Secisbp2l Serpina3c Serpina3n Serpind1 Shfl Sigmar1 Slc16a1 Slc22a7 Slc25a25
Slc27a2 Slc2a2 Slc34a2 Slc38a2 Smim14 Smpd1 Snw1 Snx3 Sod1 Sparc Sqor Srd5a1 Stmn1 Sub1 Suclg1 Sult1a1 SULT1C1 Sumo3 Tacr1 Tagln2 Tfrc Tgoln2 Timm8a1 Tm4sf4 Tmed2
Tmed9 Tmem11 Tmem14c Tmem150a Tmem97 Tpt1 Trap1 Tsc22d1 Tsc22d3 Tsku Tspan31 Ttc13 Ttn Tubb4b Ubqln1 Upb1 Uqcrc2 Uqcrh Urah Vdac3 Vegfa Vkorc1 Vmp1 Xpc Zc3h15-ps3
Zfp354a Zfp36 Zfp36l1 Zfp638
